# Jurkat Samples Tal1 Complex GSE97513 4

Organism: Homo sapiens
Source: Enrichr library RNAseq Automatic GEO Signatures Human
Set type: genes differentially expressed between conditions of a GEO RNA-seq study

Up-regulated or higher (250):
ABI3, AC005086.3, ACSL6, ACTR1A, ACVR2B, ADD3, ADORA2A, AHNAK, AMPD2, ANLN, AP1M1, AP2S1, APAF1, ARAF, ARHGAP30, ARHGAP45, ARHGAP9, ARHGEF11, ARPC4, ATG4D, ATOSB, ATP2B4, ATP5MC1, ATP6V1G1, B4GALT1,
BAK1, BCAP31, BIN1, C11orf16, C16orf54, CACNA1H, CAPG, CBX2, CCDC6, CCNQ, CD52, CD7, CDC42SE1, CDK8, CDKN2C, CDKN2D, CHST2, CIAPIN1, CIB1, CLEC11A, CLTC, CNN2, CNOT7, CRIP2, CTB-159G17.4,
CXCR3, CYBRD1, DDAH2, DEPP1, DERA, DMAC1, DNMT3B, DTX1, EHBP1L1, ELF4, EMP3, ENDOG, EPB41L4B, FAM171A2, FAM89B, FAM91A1, FLNA, FLT3LG, FMNL1, FRS2, FZD6, GALNT12, GCH1, GDI1, GIMAP1,
GIMAP1-GIMAP5, GIMAP4, GIMAP5, GIMAP6, GIMAP7, GLG1, GLIPR2, GNAI2, GNB1, GNG2, GPRIN1, GPSM1, GTF2H2B, H1-6, H2AC15, H2AC8, H2BC27P, H2BC8, H3C1, HELZ2, HES4, HMGB3, ID1, ID3, IGF1R,
IGSF3, ISG15, ITGAV, ITGB7, ITM2C, ITPK1, JADE2, JAK3, JUND, KIF5B, KLF2, KLHL15, KRT72, KRT73, LANCL1, LAPTM4A, LASP1, LGALS1, LIMD2, LSM12, LSM6, MAP2K1, MAP3K8, MBNL1, MC1R,
MCUB, MEX3D, MIDN, MKRN1, MPRIP, MRPL45, MRPL58, MTHFD2, MXD3, MYO1G, NEXMIF, NFYA, NIBAN2, NKG7, NLRP1, NOSIP, NPTN, NRROS, NUCKS1, OAS2, OVCA2, PAFAH1B2, PCLAF, PDCL, PDIK1L,
PGM2L1, PI16, PIK3C2B, PIMREG, PITX1, PLAU, PLEKHF1, PLEKHO2, PLXNB1, PNP, PPP1R18, PPP2CB, PRELID1, PREX1, PRF1, PRKAR2B, PRP4K, PRR5L, PSMD10, PSRC1, PTMA, PTMAP5, PTPN6, PTRHD1, PXDN,
PXN, RAB2A, RAB4B, RAB8B, RAP1GAP2, RASGRP2, RB1, RBM48, RETN, RGS12, RGS14, RGS3, RHOU, RIPOR2, RP11-321E2.2, RP11-404O13.4, RP11-432M8.5, RXRA, S100A4, S1PR1, SBK1, SEC31B, SEPTIN7, SH3BGRL3, SH3BP1,
SH3BP5, SH3RF1, SHANK1, SHISA2, SIGIRR, SLC12A7, SLC16A3, SLC25A11, SMPD1, SMTN, SMURF2, SPOPL, SREBF1, SRGAP2B, SRGAP2C, SRGAP2D, STAT6, STING1, STK10, STYX, SULT1A4, SUMO3, SUN2, TAX1BP3, TGFB1,
THY1, TIAM1, TMED5, TMSB10, TNFRSF10A, TNFRSF4, TNFSF9, TP53INP1, TPST2, TRGC2, TRMT6, TRPV2, TSPAN14, TTYH3, TUBB2A, TUBB3, UBE2D3, UBTD2, UCP2, UXS1, VAMP3, VCL, VIPR2, WDFY1, ZNF367

Down-regulated or lower (250):
PHKA1, CCR2, HNRNPA1P21, NRXN3, PDE4DIP, TRBV6-4, AQP3, ATP6V1E2, TRPC6, ZMYND11, PPM1H, ASB13, OPN3, RP4-800G7.2, TRBJ1-5, LAMP3, C6orf120, ZC3H8, GLRB, HS3ST3B1, TRBV8-2, TNFSF4, GNPDA1, SERPINB2, PEX5L,
VLDLR, AEBP1, PDGFC, EPHX2, SPRY4, MAL, RAB11FIP1, WASF2, OSBPL5, SLC29A1, TXNRD3, ICOS, TRBV5-4, CCR8, PGAP2, RBFOX2, TMEM243, CHD1, IDH3A, TXLNB, COBL, CPNE7, BEND6, RAG1, FAAH2,
PLCH1, GCSAM, CMAHP, PLXND1, POLI, OR10R3P, NDFIP2, RIMS3, PLCL1, APBA1, CD69, SERPINB8, DUSP6, CDC42, NOTCH3, FAT3, SVEP1, SERPINB9, ZNF71, ARPP21, HIVEP2, PTPRK, IGHV1-3, DAAM2, TDRD9,
LRRC28, ITGB3, DSG2, PSMG2, OPALIN, FYRD1, ADCYAP1, CD1C, GRAP2, CHRNA3, CR2, SLIT1, CEP20, TNFSF8, PALM2AKAP2, TGFBR2, RBM11, CDHR1, ABTB3, LEPR, FYB1, BTN1A1, DAB2IP, NMNAT1P1, TRBC1,
DIXDC1, ARID5B, FYCO1, ZFP36L2, SLC39A14, MBNL3, ATP2A3, DUSP3, NMT2, MAT1A, AP2M1, ADAMTS17, LDC1P, PTPN3, NKX3-1, ENDOD1, TPM4, SPRED2, MCTP2, RP11-86K22.1, BCL9, LA16C-60H5.7, CD4, FXYD2, ZNF362,
COMMD8, CFAP68, TRBV12-3, TRBJ1-4, CDK5RAP3, GCNT1, BIRC3, ZNF438, XPO7, TCAF1, GRWD1, ASNS, TENT5C, PTCRA, SCN3A, GFRA1, RHEX, CD38, TRAF3IP2, NME4, SPINT2, TNFRSF8, PNMA8A, ERGIC1, SPINK2,
DST, HOMER1, H6PD, SPTA1, TRBJ1-6, PRNP, TBC1D19, C9, ZMAT1, EDEM1, PVRIG, CSMD1, MINAR1, KCNK1, IMMP2L, CYBB, MYO1D, LIG4, JAML, TRBV7-1, SMCO4, CTTN, FAM86C2P, ATP6V1G2-DDX39B, SLC40A1,
TMX4, TSHR, ARHGEF10, DCLK3, SELL, CABCOCO1, AREL1, DNAH10, ANXA1, KREMEN1, TRBV7-2, ALDH1A2, EHBP1, GID4, DUSP16, LRATD2, AFF3, SIPA1L2, IGHVIII-38-1, ETV5, RUBCNL, BMS1P17, TMOD2, TRBV11-1, TNFAIP3,
CD1A, PTGES3L, HEMGN, PLEKHA8P1, KRCC1, EPSTI1, KIAA1191, OSTC, CFTR, LSAMP, CERKL, TRBV7-3, PLEKHA4, TCF12, BCHE, CEP128, ARHGAP1, VDAC1, ALCAM, DASS-161H22.6, GPRASP3P1, SELP, TRIB1, ASS1, JCAD,
PXYLP1, RP11-420K14.1, AGTRAP, IL7R, TRBJ1-2, CYP2U1, TMEM71, IFTAP, F11R, GVINP1, FH, TTC28, OR10R2, DNTT, PHEX, CTB-95D12.1, STC2, TRBJ1-3, GALNT6, DYNLRB1, TTC7A, DNPEP, HIVEP3, ATP6V0E1, RAG2

Study: GSE97513
